Organism: Mus musculus
Source: Enrichr library RNA-Seq Disease Gene and Drug Signatures from GEO
Set type: genes differentially expressed between conditions of a GEO RNA-seq study
Resource: http://www.ncbi.nlm.nih.gov/geo/

Up-regulated or higher (499):
1700066M21Rik, Abca13, Abcd2, Abcg3, Abhd5, Abr, Acsl1, Actb, Actg1, Actn1, Actn4, Actr2, Actr3, Adcy7, Adgrg3, Adss1, Aff1, Agps, Ahcyl2, Ahnak, Ak4, Akna, Alas1, Alox5ap, Ampd2,
Ankrd28, Ankrd44, Anxa1, Anxa2, Anxa3, Ap3s1, Aplp2, App, Arap3, Arf1, Arhgap19, Arhgap45, Arhgdib, Arhgef6, Arid3a, Arpc1b, Arpc2, Arpc4, Arpc5, Arrb2, Arsb, Asap1, Atg12, Atp1a1, Atp2a2,
Atp2a3, Atp6ap1, Atp6v0b, Atp6v0c, Atp6v1b2, Atp6v1c1, Atp8a1, Atp8b4, Atrn, B4galnt1, B4galnt3, B4galt1, B4galt6, Bace1, Bak1, Baz1a, BC005537, BC035044, BC037034, BC100530, Bcat2, Bri3bp, C3, Calm1, Calm2,
Calm3, Camp, Cap1, Cbl, Ccl9, Ccm2, Ccr1, Cd24a, Cd33, Cd44, Cd53, Cd81, Cdc34, Ceacam1, Cebpe, Cerk, Cers6, Cftr, Chd3, Chd7, Chil3, Cldn15, Clec12a, Clec5a, Clec7a,
Clta, Cmtm7, Cnn2, Coro1a, Cotl1, Cpd, Csf2ra, Csf2rb, Csf2rb2, Csf3r, Csgalnact2, Cst3, Ctsb, Ctsg, Ctsz, Cyba, Cyp2a5, Cyp2j6, Cyrib, Cyth4, Cytip, Dctn1, Def6, Dgat2, Dgkz,
Dhcr24, Dhx38, Dock5, Dpp8, Dstn, Dtx4, Edem1, Efhd2, Ehbp1l1, Eif3l, Eif5a, Elane, Elovl1, Emb, Emilin1, Erlin1, Ermp1, Ero1a, Erp29, Esyt3, Etv5, Evi2b, Ezr, F13a1, F5,
Fam107b, Fam111a, Far2, Fasn, Fbn1, Fcgr2b, Fcgr3, Fdps, Fes, Fgd4, Fgl2, Fkbp1a, Fkbp5, Flna, Fnbp1l, Frmd4a, Ftl1, Furin, G6pdx, Gatm, Gca, Gclm, Gcnt1, Gda, Gfi1,
Ggta1, Glipr2, Glrx, Atp6-ps, Gvin3, Gm29216, Cstdc4, Gvin4, Gmfg, Gmip, Gnai2, Gnai3, Gpam, Gpr141, Gpx1, Gpx3, Grk2, Gsr, Gstm1, H2az1, Hif1a, Hipk1, Hk3, H13, Hmga1,
Hmgn2, Hnrnpul2, Hp, Hs3st5, Hsdl2, Hsp90b1, Hvcn1, Hycc1, Ly6a2, Idh1, Ifitm1, Ifitm2, Ifitm3, Ifngr1, Igf1r, Igfbp4, Ighm, Igsf6, Ikbke, Il18r1, Il18rap, Il1rl2, Il4ra, Iqgap1, Ireb2,
Irf2bp2, Itga4, Itgam, Itgb2, Itm2a, Itm2b, Itpripl2, Kcnk2, Kctd12, Kctd20, Kdelr2, Kpnb1, Krt9, Lamp1, Lamtor3, Laptm5, Lars2, Lbp, Lcn2, Lcp1, Lcp2, Lgals1, Limd2, Lman2, Lmo2,
Lmo4, Lpcat2, Lpl, Lrp1, Lrp8, Lrrc59, Lta4h, Ly6c1, Ly6c2, Lyl1, Lyst, Lyz2, M6pr, Man2a1, Man2b2, Mapk14, Mapkapk3, Marveld1, Mcfd2, Mcm3ap, Med21, Met, Mfsd1, Mfsd12, Mgam,
Mgl2, Mgst1, Mgst2, Mlec, Mlx, Mmp2, Mmp8, Mogat2, Mogs, Mpeg1, Mpo, Mpp1, Ms4a3, Msn, Msrb1, Mtmr3, Mtus1, Myb, Myl12a, Myo1f, Myo1g, Myo7a, N4bp1, Nadk, Napsa,
Nbeal2, Ncf1, Ncf2, Ncf4, Ncln, Neu1, Nfam1, Ngp, Nhsl2, Nin, Nkg7, Nlrp1a, Noct, Nrg4, Nrp2, Nt5e, Nucb2, Nxn, Ogfrl1, Olfml2b, Olr1, Ostf1, Otud4, P4hb, Pabpc1,
Palm, Parp8, Pcsk9, Pcyox1, Pde8a, Pdia6, Penk, Pfn1, Pgd, Pgrmc2, Gpi1, Pik3ap1, Plac8, Plec, Plin2, Plin3, Plod3, Plppr3, Pnp, Polg, Ppic, Ppm1f, Ppm1h, Ppm1l, Ppp1ca,
Prdx5, Prkcb, Prkcd, Prnp, Prss57, Prtn3, Psd4, Psen2, Psma4, Pstpip1, Ptbp3, Ptgr1, Ptgs1, Ptms, Ptpn1, Ptpn6, Pxn, Rab32, Rab5b, Rab5c, Rac2, Ramp1, Ramp3, Rasa2, Rasgrp2,
Rbbp6, Rbms1, Rgs2, Rhob, Rhog, Rinl, Rnaset2b, Rnpep, Rpia, Rpl13, Rpl8, Rplp0, Rplp1, Rps12-ps3, Rps12-ps9, Rps2, Rps6ka1, Rps6ka2, Rsbn1, Rsrp1, Rtn3, S100a11, S100a6, S100a8, S100a9,
Scamp1, Scarb1, Scin, Scp2, Sdf2l1, Selenot, Sell, Sema4a, Serpine2, Sgms2, Sh3bgrl3, Shc1, Sidt2, Sirpa, Sla, Slc38a2, Slc38a6, Slc68a1, Slc71a2, Slc8b1, Slk, Slpi, Smc4, Snx18, Soat1,
Sorl1, Sort1, Sp140, Spata13, Spcs2, Spi1, Spp1, Srgn, Stfa1, Stk16, Stk26, Stom, Stt3b, Sun2, Surf4, Svip, Syngr2, Sypl1, Taldo1, Tbc1d2b, Tbkbp1, Tcirg1, Tex2, Tfec, Tfrc,
Thbs1, Tiam1, Timp3, Tkt, Tle1, Tle3, Tln1, Tm6sf1, Tm7sf3, Tmbim6, Tmed3, Tmem165, Tmem170b, Tmem248, Tmem50a, Tmsb4x, Tmx4, Tnfaip2, Tnfaip8, Tnfrsf1a, Tnfrsf1b, Tpcn1, Tpm3, Trem3, Tsc22d4,
Tspan32, Tspo, Tspoap1, Ttc7, Ttc7b, Tuba4a, Twf2, Tyrobp, Ucp2, Unc5c, Unc93b1, Vav1, Vcam1, Vcl, Vim, Vsir, Wdr1, Wfdc21, Xbp1, Ybx1, Ypel5, Ywhag, Zfyve27, Znfx1

Down-regulated or lower (497):
Abca2, Abcb10, Abcb1a, Abhd17b, Abl1, Acadl, Acsl4, Acsl5, Adam10, Adam17, Adgrg1, Adgrg6, Akr1c12, Akr1c13, Aldh18a1, Alox5, Anapc5, Ankrd13a, Ankrd17, Ankrd27, Anp32b, Anp32e, Ap1s2, Apobec3, Arhgef2,
Atp10a, Atp5f1a, Atp5f1b, Atrx, Atxn2l, B4galt4, Bahcc1, Baz1b, Bcat1, Bcl2, Bclaf1, Bin2, Bzw2, C2cd5, Cad, Calcrl, Calr, Cand1, Canx, Cbx1, Cbx3, Cbx5, Ccdc186, Ccr2, Cct2,
Cct3, Cct5, Cd164, Cd27, Cd34, Cd47, Cd48, Cd93, Cdh3, Cdk2ap1, Cdk4, Cdk6, Celf1, Chd4, Chsy1, Chtf8, Clic4, Clint1, Clip1, Cltc, Cnbp, Col4a1, Coro2a, Coxfa4, Cpa3,
Crim1, Crispld2, Csnk1a1, Csnk1e, Csrp1, Ctla2a, Ctsc, Cux1, Cyfip2, Cyp11a1, Dapp1, Ddx21, Ddx39b, Ddx3x, Ddx4, Ddx5, Ddx6, Def8, Dek, Dhx9, Diaph1, Dio2, Dnaja2, Dnajc10, Dnm1l,
Dnmt1, Dnmt3b, Dock11, Dot1l, Eef1a1, Eef1b2, Eef1g, Eef2, Eef2k, Egln3, Egr1, Eif3c, Eif3e, Eif3m, Eif4a1, Eif4b, Eif4g2, Eif5, Emilin2, Epha3, Erg, Erlin2, Esyt1, Etnk1, Etv6,
Ewsr1, F2r, Fabp5, Fam234b, Flnb, Flt3, Fnbp1, Foxp1, Fut8, Fyn, Galnt1, Gapdh, Gars1, Gata2, Gfpt1, Ghitm, Gja1, Glb1l2, Gls, Gm10275, Gm15500, Gm28438, Gm28661, Gm5641, Rps7-ps3,
Gm7536, Gm8355, Gnas, Gnb1, Gnl3, Gnptab, Gria2, Gsn, H2-K1, H3f3a, H3f3b, Hdc, Hdgf, Hdlbp, Hectd1, Hipk2, Hk1, Hlf, Hmga2, Hmgb1, Hmgb3, Hmgn5, Hnrnpa1, Hnrnpa2b1, Hnrnpa3,
Hnrnpab, Hnrnpd, Hnrnpf, Hnrnph2, Hnrnpk, Hnrnpl, Hnrnpu, Homer2, Hoxa10, Hoxa9, Hp1bp3, Hpgd, Hsp90aa1, Hspa8, Hspa9, Hsph1, Huwe1, Iars1, Ide, Idh2, Igf2r, Ighv1-23, Ikzf1, Il1rl1, Impdh1,
Inpp5b, Ipo5, Ipo7, Ipo9, Iqgap2, Irak1, Itga2b, Itgb1, Itgb3, Ivns1abp, Kcnn4, Kidins220, Kit, Lancl1, Lat2, Ldb1, Ldha, Lgals9, Lims1, Lratd2, Ly6e, Macroh2a1, Macroh2a2, Mad2l1, Man2a2,
Map7, Matr3, Mbnl1, Mcm3, Mcm6, Mcm7, Mdga1, Mdh2, Meis1, Mgat5, Mki67, Mllt3, Morf4l1, Morf4l2, Ms4a2, Msi2, mt-Atp6, mt-Co1, mt-Co2, mt-Co3, mt-Cytb, mt-Nd1, mt-Nd2, mt-Nd4, mt-Nd5,
mt-Nd6, Muc13, Naa50, Nab2, Nampt, Nap1l1, Ncapd2, Ncbp1, Ndst2, Nedd4, Nfkb1, Ngly1, Nktr, Nme1, Nob1, Noc2l, Nono, Nop56, Nop58, Npl, Npm1, Ca2, Nrgn, Nsf, Nucks1,
Nucleolin, Numa1, Nup210, Osbpl8, Oxct1, Paics, Paip2, Pakap, Papola, Parp1, Pcbp2, Pcna, Pcnp, Pdlim5, Pds5a, Pebp1, Pecam1, Pfkp, Pgam1, Pgk1, Phf20l1, Phip, Pi4ka, Pik3r1, Pip4k2a,
Pkm, Plek, Plscr1, Polr2m, Por, Ppia, Ppm1e, Prdx1, Prdx2, Prdx3, Prkar2b, Prps1, Prrc2a, Psat1, Psd3, Psip1, Psmb8, Psmd7, Ptgr3, Ptma, Ptp4a2, Purb, Qki, Rab10, Rab11a,
Rab38, Rabgap1l, Rack1, Rad21, Rbbp4, Rbm3, Rcc2, Reep5, Reps1, Ripor1, Rnf10, Rpl10, Rpl11, Rpl13a, Rpl14, Rpl14-ps1, Rpl15, Rpl17, Rpl18, Rpl18a, Rpl19, Rpl21, Rpl23, Rpl23a-ps3, Rpl23a, Rpl24,
Rpl26, Rpl27a, Rpl28, Rpl3, Rpl30, Rpl31, Rpl32, Rpl35a, Rpl36a, Rpl39, Rpl4, Rpl41, Rpl5, Rpl6, Rpl7, Rpl9, Rpn1, Rps11, Rps12-ps4, Rps14, Rps15, Rps15a, Rps16, Rps18, Rps20,
Rps23, Rps23-ps1, Rps24, Rps25, Rps27, Rps27a, Rps3, Rps3a1, Rps4x, Rps6, Rps6-ps4, Rps8, Rps9, Rpsa, Rpsa-ps10, Rrm1, Rsu1, Rtn4, Runx2, Runx3, Samsn1, Sars1, Scaf11, Scd2, Senp6,
Serinc3, Serinc5, Serpina3g, Serpinb1a, Serpinb2, Set, Setd7, Sf3b1, Sfpq, Sh3bgrl, Sh3glb1, Sipa1l1, Slc16a1, Slc16a10, Slc18a2, Slc22a3, Slc25a5, Slc35d3, Slc38a10, Slc43a3, Slc44a2, Slc4a7, Slc6a6, Slc7a5, Smarca5,
Smarcc1, Smc1a, Snd1, Snx5, Sord, Sox4, Spns2, Sptbn1, Srrm2, Srsf1, Srsf3, Srsf5, Srsf6, Ssb, Ssrp1, St3gal1, Stat5b, Stat6, Stmn1, Sumo1, Sumo2, Syce2, Tal1, Taok3, Tap2,
Tax1bp1, Tbc1d22b, Tceal9, Tcp1, Tes, Thbd, Thy1, Tmem123, Tmpo, Tns1, Top1, Top2a, Top2b, Tpi1, Tpr, Tpt1, Trpm7, Tsc22d1, Tshz1, Ttc3, Tuba1b, Tubb5, Txndc5, Txnip, Tyms,
Ubb, Ubc, Ubr5, Uqcrh, Vat1l, Vps13a, Vps13c, Wdr26, Wsb1, Wt1, Xpo1, Ybx3, Ywhae, Ywhaq, Zc3h7b, Zfp36l2, Zfp503, Zfp703, Zfp91, Zfp106, Zfp422

Set: Dot1l Common myeloid progenitors Knockout GSE76748
Study: GSE76748
